Organism: Homo sapiens
Source: Harmonizome dataset NIBR DRUG-seq U2OS MoA Box Gene Expression Profiles
Set type: drug perturbation
Association: gene-drug perturbation associations by differential expression of gene following drug perturbation
Measurement: gene expression by RNA-seq

Increased expression (1):
- RPL31 (ribosomal protein L31)

Decreased expression (1):
DRC10

Gene set: DA-29-ZD04_0.1uM
Dose=0.1uM, Losartan, AGTR1 gene inhibitor targeting AGTR1 (Novartis, 3961)
Link: https://pubchem.ncbi.nlm.nih.gov/compound/3961
